Organism: Homo sapiens
Source: Enrichr library LINCS L1000 Chem Pert
Set type: genes differentially expressed after treatment with a drug or compound
Resource: https://clue.io/

Up-regulated or higher (272):
BMP6, CAPG, NUSAP1, GNAS, SYK, COL10A1, ADCYAP1, AMACR, GABRR2, CLGN, APEH, DYNLT1, HDAC6, CDKN1C, OR2B2, FDFT1, STIMATE, ANKLE2, ESR1, KPNB1, FAIM, CPNE6, APPBP2, EN2, FBLN1,
ADIPOR2, ZWINT, ARHGAP19, AQP1, HSPA13, PTPN12, ABHD2, C2CD3, AK2, NABP1, SYNGR3, BORCS6, CEBPD, CDH10, ATP2C1, ASXL2, NUP42, TP53, COL4A3, CTNNAL1, ARID4A, ADAM17, BAHCC1, PNMA2, CELF2,
TP53BP1, ADRA1A, DIRAS3, BRCA1, CHMP1B, CORIN, TBC1D1, EP300, EIF6, CD81, CD44, FGF5, B3GALT2, BLVRB, CCDC7, F11R, DLEC1, PKLR, IL21R, NALF1, ACTG1, ARHGEF10, TRIM2, LAMP5, CHPF2,
DPYSL3, GTF3C2, SH3BP5, CLN3, CCDC186, ALDH3A2, AP1M2, VGLL4, FAM153A, FAM50A, CREBL2, MISP, ASMTL, DKK3, PMM2, TMEM59L, BAZ2A, ATRX, CDK12, ERLIN1, BTN2A2, DDX60, KRT19P2, HNRNPAB, ATP2B2,
CCR9, ATRAID, BHLHE40, GPATCH1, UBQLN2, NUP62, CDHR1, ATP1A1, ARHGAP25, CERS4, RAC2, REEP5, ATXN2L, ESD, TMEM106C, ATP13A3, NPRL2, CHRNB3, FOXN3, CA4, FOXF1, CCL5, CDC14B, CCDC106, MST1R,
ENDOU, EIF2B3, AKR1A1, DPM2, RHOV, KNL1, GINS4, GATA1, ANK2, CDX1, AGRN, KCNK7, CLDN7, AKR1B1, AKIRIN2-AS1, CDK5RAP3, C11ORF48, ARPC2, ZNF148, CDC42EP4, CASKIN2, EMSY, CLN8, NOC2L, TANC2,
FOSL1, ACSBG1, DTNB, NUDT9, DNASE1L1, KIF2C, DNM2, ARL8B, EPHA3, DUSP26, OR2W1, CALM1, ZNF365, ABCF3, CYBC1, CDC40, HEBP1, PICALM, EDEM3, BMP7, PTPRC, ATP2B1, ARMC1, CEP72, HCN2,
ADCK2, EPN3, WASHC3, FAM149B1, GNAT3, ASCL3, CEP76, EIF1B, BRS3, KIF15, ESRRA, CGREF1, ZXDB, DBH, CROCCP3, EFNB2, EBLN2, HERPUD1, ANKRD12, PSMB8, C10orf95, NOSIP, AQP7, CD99, SLC37A4,
BLCAP, DNAI2, CEP85, BUB1, CD52, ATXN10, SQLE, TATDN2, PPIL2, INPP5D, METTL4, CAPZA2, LAMB4, JPT2, PUS7L, EHMT1, UGDH, RPAP1, ABHD6, CH25H, ACAA2, BPESC1, AKR1C3, DRAM1, ATP5F1D,
ALOX5AP, C2CD2L, CREB3L1, ASIC2, CCND1, CHN2, ATG9A, LDB3, ABI2, CACNA1D, ALG12, DICER1, GPC1, CNPY2, CCL19, CARMIL1, ADM, IFT20, B4GALNT1, BNC2, CHP2, AURKA, ALDH3A1, GRAMD1B, ME2,
CFH, SLC5A6, SLF2, CARD10, OR2S2, DLGAP4, AMFR, VAV3, ANXA11, COLGALT2, LRRC14, GABRB3, COPZ1, ILK, RBMX, CNTNAP2, KANSL2, CRIM1, GBX2, KCNJ12, HNRNPH2, KCND3

Down-regulated or lower (212):
ATP2A3, FRZB, CCDC33, CNOT3, CBLL1, H1-10, P2RY13, MNAT1, CYP2D6, CACNG1, CLCA1, PROS1, NET1, ALDH3B1, PAK4, ARHGAP33, DNAJC9, BCAP29, ITGB6, DEGS1, CD74, BABAM2, TRAPPC6A, MAPK9, NIBAN1,
TM4SF1, BTN3A1, ANKRD36BP2, NOTCH1, DLGAP2, ADGRB3, CAP2, APRT, CPNE3, KRT31, ZC2HC1C, SHB, POLR2L, LRRC41, COLQ, MYL9, COCH, CHIC2, CDC14A, AP3B1, CENPQ, GOLGB1, DNAJB2, ARHGDIB, GABRG2,
ALG8, CMPK1, IFI44L, TCF20, ADI1, TCTA, ADGRB1, DIMT1, CDK16, DYNC1LI2, LSR, H2BC5, SMARCC1, ASB1, WIPF2, COLEC12, CAPN9, ABAT, HEXA, ARHGAP32, CLEC5A, PRUNE1, ARMC8, COX11, C2CD2,
CDKL3, MRM1, HUS1, ATP9A, AKAP13, ITGB5, CNOT8, BRD3OS, CD7, ABCC8, P4HA2, PRKG1, TOR1A, PIP4K2B, LPCAT4, CHD3, CD80, ACTL7A, COL5A1, ATP5MG, CXCL1, DLAT, COL4A6, DHX15, COX7A2,
FASTKD1, DNAJA2, NR1H2, EIF5A, KLF15, PPP1R15A, MOG, EGFR, CD47, DUSP3, CLEC7A, GK, KIFBP, HPCA, ALB, ATP2B1, NENF, HGF, APPBP2, IL27RA, ELMO1, CELA2B, KRT10, CD4, NPY6RP,
FBRS, SCCPDH, DCP1A, CXCL2, ALPG, CREBBP, GPLD1, ARL6IP4, COL4A3, DENND3, KLK8, MYDGF, BAZ2A, CLCN7, SNCA, AMELY, IL1A, ASB8, CDH1, GPM6A, NRCAM, EHD2, ERG28, HNRNPC, SULT1E1,
ASGR1, GPATCH3, DPM3, CCDC40, CENPN, SACK1E, ABR, NDUFS2, MARS1, ADD3, CDHR5, ATP5MJ, RADX, POP4, WASF3, MZF1, CLPX, GABBR1, ARID4B, GPR161, CES3, APAF1, COX7B, TRIB3, OGDH,
TFDP1, CGA, ATP8B4, HBB, ABCC6, CD86, ARHGAP35, CASP10, ATIC, AMD1, TNFRSF11B, IGLV6-57, PXMP2, COA1, ACTB, AGXT, ATXN1, IGHM, CD84, AP3S2, FBXW4P1, CYB5B, CTRL, GFI1B, TIMM17B,
TGFBR2, TAOK2, CCDC91, GAR1, WIPI1, ITGA7, OXCT1, ANKRD13C-DT, ARHGEF40, CD24, BBIP1, ANKRD27

Gene set: CPC006 MCF7 24H-ingenol 3, 20-dibenzoate-10.0
